Ahr Directs Braf Metastastic GSE104869 1
Homo sapiens, Enrichr library RNAseq Automatic GEO Signatures Human

Study: GSE104869
Set type: genes differentially expressed between conditions of a GEO RNA-seq study

Up-regulated or higher (250):
SPTBN5, FCGRT, PDCD4, TK1, SPATS1, CDKN2B, RPLP0P2, KIAA0513, ANKUB1, CSF2RA, APOD, CYP4V2, TUBA4A, STOX1, RNF43, TP53, SNPH, HMGCS2, PRNP, SLAMF7, EXO5, SRXN1, HLA-B, SQSTM1, MELTF,
FUCA1, JUP, BRME1, SCAMP4, PCLO, KIAA0319, PLPP3, INPP1, TENT5C, MTRNR2L6, CYB561A3, GCLM, TMEM86A, MTRNR2L4, ZFYVE1, MLLT11, PCK2, CHAC1, CSRNP2, RP11-96C23.11, EEIG1, ECM1, CD68, PMAIP1, TSPY3,
PAEP, ABHD4, MAP1B, TAF12, MT-ND6, CLU, TBC1D2, PLEKHO1, SERPINE2, PLD3, SLC37A2, PELI1, PNLIPRP3, RP11-507K12.1, TES, GM2A, PI4K2A, IL11, PLB1, SERPINH1, GOSR2, TNFRSF12A, RBPMS2, SERTAD1, IFRD1,
PANX2, APOBEC3B, P2RX4, MXD4, FOXC1, NRIP3, ACAD10, MYO18A, ERVFRD-1, TP53INP2, SULT2A1, IFI35, MEPCE, PLEKHA4, MTRNR2L1, IFIT3, JDP2, A2M, CTSD, PSMC3IP, SLC30A1, IP6K2, MTRNR2L11, TM7SF2, CCPG1,
KRT23, RLBP1, ZNF385A, NMNAT1, RP11-444E17.6, FRMD8, RTKN, ZNF503, RAB15, PERP, DCBLD2, AC240274.1, PIWIL2, GLA, RDH8, FAT2, ACADVL, PLIN2, NR1H3, DYDC2, FYB1, PLEKHM1, MPZ, EPAS1, STK17A,
ZNF629, TGM2, DHCR24, ERFE, MAP7D2, ASNS, TIE1, TP53I3, STING1, KDM4A, KIF3C, ANKRD13C-DT, CDKN1A, NRBP1, DOK4, WDR45, ZCCHC12, TBC1D2B, TSPYL2, SLC9A1, EFNB2, SESN2, AGA, C1S, S100A16,
ARHGEF2, RP11-777B9.5, MTRNR2L10, TRANK1, USP11, SDC4, HAP1, DTX3L, SFXN5, RIMS4, QPRT, ELOVL4, MAP1A, SLC2A10, RNF19B, PWWP3B, VASN, MICALL2, BFSP1, DNAH6, ITGAX, ODC1, ABCA4, CST2, BSCL2,
FRG2, F5, LCP1, TNS2, MAGEA10, PINK1, ADGRF5, APOC1, RELB, PDGFRL, LINC03040, MTRNR2L12, PEA15, NPC1, FTL, GADD45A, PADI3, PYGB, LASP1, NEU1, ASNSP1, ANXA1, OGDHL, RETREG3, GRN,
MDGA1, PIGZ, CAPN5, LAMA4, TIMP1, SELENOP, EPHX1, STAT2, HBEGF, SERPINB8, HEXIM1, EGF, NUPR1, BICDL1, WDR91, RND3, SERPINI1, BRPF3, LYZ, CMTM3, KITLG, FAM171B, RETREG1, MR1, HLA-E,
IFI6, MVP, MTRNR2L8, ERRFI1, NANOS1, SPRR2D, PPY, ATF5, STRIP2, ADGRE5, TRIM36, SLC6A12, TCN1, ABCC10, GBA1, TMX4, TUFT1, FUT3, HELZ2, ATP10D, FAM53C, CYP1A1, GEM, PARP9, LRRC8A

Down-regulated or lower (250):
FMN1, LRRFIP1, DHX15, CCNB1, EBF3, SGO2, SLC24A5, RUMY1, TCERG1, SMS, PIF1, GNB4, RUMY4, TTC27, RBM3, QKI, MYCBP2, RIF1, LDLRAD3, DIP2B, ADGRB3, C10orf90, SYP, TTYH3, NUS1,
BUB1B, IARS2, APOLD1, EIF5A, GNAQ, MAGEA4, FMNL2, HTN1, MTURN, GPM6B, CKS2, SLC45A2, GCSH, GYG2, DIS3L2, SESTD1, PRELID2, RPL7, KIF14, FARP1, UBL3, TRDMT1, RAN, STK39, ANK3,
CCND1, TFAP2A, RPS6KA3, RNLS, RAB2A, SLC16A6, FAHD2B, YWHAZ, HNRNPD, NAV2, VDAC1, CDKAL1, CFAP97, ANKRD36, NRP2, HNRNPA2B1, SHLD2, TRAP1, BBS9, TRIB2, FAF1, KLF15, TRIM48, HPDL, HAS2,
ROBO2, RORB, STXBP5, VARS1, LDB3, NME1, CENPE, NPM1, TRPM1, GABRP, MSI2, PDE3A, LONRF2, PNPT1, TBL1XR1, HNRNPA1, DDX10, LDHA, FRG2DP, ZNG1C, SRI, SMAD5, DARS2, PLEKHG1, EXOC4,
CHD7, FER, RUMY2, DLEU1, LRATD2, ANKRD27, DEPDC1, SRSF1, PARVB, SNCA, RNF207, ANP32A, GPM6A, DYNC2H1, MEMO1, UTP20, KHDRBS1, POLA1, TRIO, ZNF37A, DIP2C, STT3B, AK2, GNG12, JARID2,
TOP2B, ANP32E, ZC3H13, AURKA, NFIB, KIF20A, TAF1D, CTD-2192J16.17, EID1, THADA, ST6GALNAC3, FOCAD, SBF2, HMGB1, SLC16A7, MYEF2, CCNY, TMA16, QTMAN, NCAPD2, RABGGTB, HMMR, PTMA, GAGE13, ADAM12,
EIF4G3, GALNT3, RAP2B, SLC25A13, SERBP1, CAP2, GRAMD4, ARID1B, ACTB, TBC1D5, NAA15, BIRC6, ADAM10, UBR5, GPR158, TMEM117, ADAM9, PPM1H, PTBP2, AP3B1, ATRX, SLC24A4, PAICS, OPA1, PRKD3,
BUB1, PPARGC1A, MRPL3, PDS5B, MYC, EIF4A2, OSBPL10, SSRP1, RGPD5, SOX10, RAD23B, JAZF1, SLC39A10, CHST9, NUCKS1, EPB41L2, COMMD10, CTNNB1, PLK1, NARS2, XRCC5, FARP2, COPG2, TPCN2, DOCK7,
LPP, TFRC, IPO11, SCFD2, SEMA5A, PLCB1, CDC20, EPHA3, RPSA, SENP7, EXOC6B, DNAAF5, LDHAP4, CD2AP, PRKDC, SEMA4C, TANGO6, DLAT, MZT1, PTK2, PRMT3, PGK1, VWA8, COQ3, MYO5A,
ASPM, LRRK1, NUDT3, MBNL1, PLP1, HNRNPDL, ITGA9, OCA2, GOLGA7B, IQCE, NCOA2, CYCS, FBL, MAP2K6, BAHCC1, ABCC4, BNC2, INPP4B, SNRPA1, TYRP1, GAPDH, STAG1, EIF3E, SLC4A7, POLR3G
